Organism: Homo sapiens
Source: CM4AI KOLF21J CRISPRi Gene Perturbation Atlas, Harmonizome

Up-regulated genes (220):
PTCH1, ARFGAP2, GFI1, NXPE1, BAHCC1, CTXND1, PSMD5, CEACAM8, MARCHF6, IFNK, DYDC1, PARVG, TMPRSS12, EXOC1L, OAS2, SLC2A9, STARD5, PRH2, GJB1, TEDC2, PLCL2, P2RX3, TBC1D3B, GAL3ST2, FZD1,
UTS2R, SLC37A2, FMO3, GCKR, MYL11, MYOZ2, MAD1L1, GBP4, TNFAIP6, CCDC170, WASF1, NXPH3, OSTN, CTTNBP2NL, HK3, SPHKAP, RGSL1, SPRR2F, GGT5, CCNO, TDRD1, POTEJ, PLXNA1, CDKN2B, GSDMA,
SMIM22, CD226, PRSS37, CPHXL, CST9L, ABCB11, CLDN3, PNMA8C, TOP3B, GPR21, EPX, CBY2, GUCY2D, POM121L2, CLEC1A, ALOXE3, ANTXR2, FAM149B1, NPIPB4, EIF2S1, PRB2, BTN1A1, CRYAA, PDZD9, LGSN,
AGR2, EGR2, MAPK11, TMEM52B, GPR35, TTC22, WFDC10A, CINP, BIN2, C11orf16, CA9, C17orf113, MYF6, AIRIM, TMEM212, ANGPTL5, WDR93, MTMR8, OR2D2, ASTL, MCHR1, PLCXD1, ALLC, CFAP92, AVPR2,
ZFP92, NUDT7, DMRT3, MAMDC4, CAPSL, MBOAT4, HMX3, RAMAC, PECAM1, ZNF98, SNX30, GNRH2, SOSTDC1, H3C14, DDN, PLEK2, C1GALT1C1L, SMIM41, SUDS3, PCDHA3, ACRV1, ACOT12, TTR, OR2A25, SLC22A11,
ABLIM3, RNF157, XCL2, PVRIG, BMP3, ANKRD17, OVCH1, TLE7, CFAP47, F13B, HTR3D, BPIFC, FAM120B, MCOLN3, PCDHB14, MRC1, SYN2, C20orf202, HLF, POTEF, MAL, CDH19, CAPN14, RGS22, PPP3CB,
ARL5C, TMC8, CLDN22, CYREN, AVP, SLC26A3, SLC9C2, GLYATL1B, TRPC7, DNAJC11, CYP3A4, SLC6A1, MTMR12, DNAH1, GARIN4, ORC4, IRX4, ANGPTL8, CAMK2B, OLIG2, GOLGA8R, LSM11, YIPF7, BATF2, DDB1,
CPA2, BLNK, MYO16, RASSF10, CCN3, ZNF492, ACVRL1, PDILT, KMT2C, SFTPA2, TNPO1, PLBD1, FAM90A11, LGALS12, AIPL1, UBL5, FOXC1, LUC7L, MAG, OR10AG1, TSPAN32, RPA4, TMEM275, UPK1B, IFT20,
C1QL3, CUL9, RGS4, CRYBB2, XCL1, NFILZ, ISL1, SIRT4, OC90, LNP1, FOXP3, GOLGA8M, DRD3, CTNNA3, FOXP2, GSTT2, SS18L1, ENDOV, BPIFB4, CCDC13

Silenced gene: HIGD2A
